Carbamazepine-490 mg/kg in CMC-Rat-Liver-3d
Rattus norvegicus, Enrichr library DrugMatrix

Set type: genes differentially expressed in rat or human cells and tissues after a compound
Resource: https://ntp.niehs.nih.gov/drugmatrix/

Up-regulated or higher (306):
Serpina10, Tmem126a, Mrpl53, Stbd1, Rab11a, Mrpl17, Adi1, Slc3a2, Mrps7, Hmgcr, Trappc6a, Irak1, Psma1, Nploc4, Nsun2, Pitrm1, Insig2, Creg1, Slc35e3, Degs1, Pnrc1, Parp16, Slc22a18, Auh, Smad5,
Zc3h15-ps3, Ubqln1, Clpx, Bzw1, Lyplal1, Selenof, Acsl4, Rab5if, UGT1A6, Rpl39, Slc48a1, Psme4, Hikeshi, Epb41l5, Nme2, Aldh6a1, Eif3g, Pold4, Ubl3, Mrpl16, Grpel1, Atp5pb, Bkgd, Grhpr, Selenbp1,
Tmem205, Rpl32, Aifm1, Gck, Psmd5, Hspa13, Lamtor2, Acsm2, Trappc13, Ugp2, Cox18, Pacc1, Hmgn1, Acaa2, Inmt, Pabir1, Chordc1, Mcrip2, Nit1, Mrps18b, Zwint, Cdv3l1, Gbe1, Bnip3l, Ak3,
Bckdhb, Afg3l2, Emc10, Fam162a, Tacr1, Mrps35, Acadvl, Rps20, Ugdh, Cyp3a23-3a1, Ctsl, Rpl6, Ddx21, Mif, Eif5, Fkbp1a, Rpl12, Cidea, Acaa1b, Gstt3, Tfrc, Psmc4, Memo1, Serp1, Ran,
Psma4, Vdac3, L3mbtl2, Cdh1, Ugt2b15, Marchf6, Prdx1, Esd, Ptgr1, Psmd12, RGD1563521, Hmgn3, Osbpl9, Nqo1, Emc3, Uba2, Timm23, Arl1, Glyatl2, Ipo7, RGD1564906, Manf, Pbld1, Tmem97, Gch1,
LOC120102456, Abcc3, Ftcd, Pnpla2, Ptcd3, Eif4a1, Hspa8, Nifk, Rbbp7, Sec23b, Rps3a, Fam98a, Tcp1, Atp5f1c, Psat1, Ipo4, Timcc, Luc7l2, Psmd11, Alas1, Fastkd2, Pgrmc1, Tsku, Ethe1, Hprt1,
Aox1, Manba, Stradb, Akr1d1, Mrpl14, Usp14, Rps19, Mal2, Gars1, Immt, Cox7a2l, Etf1, LOC302085, Cmc1, Canx, Rps6, Cavin3, Rad23b, Pgam1, Rpl10, Psmb3, Bcap31, RGD1561181, Akr7a3, Uqcrc2,
Rps10, Sult1b1, Bsg, Comtd1, Hmox1, Hadhb, Rsl1d1, Lgals8, Psmc2, Psma5, Rpl10a, Abcb6, Ola1, Rnf10, Gstm1, Coa5, Timm10, Abcc2, Tmt1a, Acox1, Orm1, Retreg1, Btf3, Cyp3a18, Fth1,
Fkbp11, Itpa, Hspb8, Gclc, Cstb, Txn1, Lamtor1, Prps1, Mrps30, Psma2, Nudt7, Ppa1, Cyp2c6, G3bp2, Rexo2, Mrps16, Psmd2, Enc1, Npm1, Psmd4, Erlin1, Gadd45a, Rps17, Hspa5, Sccpdh,
Bola1, Gsta2, Atp5f1d, Eef2, Psma6, Cct2, Gsr, Psmb7, Clk4, Lrpprc, Akr1a1, Rps11, Tpsb2, C1qbp, Haao, Psmd3, Clu, Rnf128, Rnf139, Ddit4l, Cox19, Pcbp1, Rack1, Timm10b, Decr1,
Hspe1, Tubb4b, Timm13, Vdac2, Eif2s2, Eif2s1, Tfam, Wdr18, Ifrd1, Gc, Ppp4r3a, Chchd3, Rpl23, Timm8a1, Sdf2l1, Psme2, Atp5mc1, Atad3a, Apoa2, Ebpl, Psmb4, Slc22a1, Gda, Srm, Dnaja2,
Tmed9, Ndufb11, Gstp1, Ccdc47, Cyb5a, Tmem14c, Gclm, Ap2m1, Ephx1, Cmbl, Sod2, Diaph1, Tmed7, Kcna2, Prelid1, Wbp2, Macrod1, Pum3, Ppcs, Tbce, Rpsa, Rps8, Reep6, Psmc1, Ndufa5,
Atp6ap2, Slc40a1, Sar1b, Me1, Ddc, Dnajc3

Down-regulated or lower (294):
Azgp1, Gchfr, Tnfrsf9, Cyp2c11, Depp1, Adh1c, Pigr, Acss2, Cope, Hsd17b10, Tmem256, Asgr1, Hp, Stat2, Cideb, Sdhb, Rb1, Itih3, Pon2, Dnase1l3, Ppp1r3c, Rnaset2, Pttg1ip, Scp2, Prodh1,
Vtn, Abat, Csrp1, Rarres2, Klkb1, Asgr2, Raly, Il33, Sod1, Tram1, Pcolce, Inpp5d, Isca2, RT1-Da, Aldh3a2, Apoc1, Mtarc2, Adhfe1, Ppdpf, Apcs, Glod5, Pc, Cela1, Adora3, RGD1565889,
Ctdsp1, Mat1a, Anpep, Plpp3, Rnase4, Fgb, Cd302, Otc, Cyp7a1, Pemt, Mpc1, Khk, Abca8a, Rdh11, Col4a1, Cdc50a, RGD1565157, Fcna, Ephx2, C4bpa, Pkdcc, Msrb1, Cp, Tst, Cox5a,
C9, Nit2, Serpina3n, Nr1h3, Fabp7, Gjb1, Atp5f1a, Sephs2, Plg, Tyrobp, Ifngr1, Urod, Alas2, Ca3, Vkorc1, Hal, Kynu, Arf5, Cxxc5, Glul, Pon1, Dcxr, Ttn, Adtrp, Slc37a4,
F5, Slc25a30, Mrpl15, Abcc6, Fmo5, Sparc, Mgst1, Akr1c14, Ccl6, Lrp1, F10, Fads2, Fbp1, Mrpl27, Acsl5, Avpr1a, C1s, Plbd1, Oaf, Apoe, Cth, Dgat2, Bri3, Eci3, Lipc,
C3, Mtch2, Jtb, Cyp2c22, Serpina3m, Enpp1, Dio1, Htra1, Rbis, Slc10a1, Pts, Nrep, Slc19a2, Rbp1, Lcat, Srd5a1, Cisd3, Enpep, Mtarc1, Tpt1, Pklr, Furin, Alb, Slc34a2, Alcam,
Hsd17b2, Hadh, Aadat, Cfi, Dpys, Uox, Adipor2, Nfe2l2, Cyp2e1, Eef1b2, Cyp51, Acadm, Tm4sf4, Aif1, HSD3B, Serpind1, Dmgdh, Ebp, Osgin1, C1qb, Crot, C13h1orf115, Cyp2a2, Apoa1, Cyp2f4,
Cxcl12, Gnmt, Arap1, Prdx4, C1qa, Slco1a1, Cept1, Atp5mc2, Tat, Acsl1, Cyp1a2, Ang, C1qc, Agxt2, Selenop, Atp5mc3, Popdc2, Ccdc80, Os9, Fetub, H1f0, Prph, Clec4f, Smpd1, Slc25a25,
Amfr, Amacr, Pnp, Mgat4b, Cpb2, Egfr, Plaat3, Gls2, Pah, Pccb, Fmo1, Macroh2a1, Comt, Tmem176a, Lsr, Rida, Abcb11, Sdc2, Apoa5, Fasn, Fabp1, Ip6k1, LOC120101643, Vps25, Hsd17b6,
Nsdhl, Ctsc, Upb1, Hao2, Sult2a1, Bmp1, Nnt, Msmo1, Dpyd, Acadl, Gusb, Gucy1b2, Itih4, Tagln2, Reln, Baat, Serping1, Mst1, Ibsp, Stard10, Pgk1, Fads1, Cpq, G0s2, Mcee,
Rpl29, Csad, Hrg, Sds, Slco2b1, Carhsp1, Nt5e, Snw1, Cd74, Zfhx4, Sc5d, Igfbp3, Tsc22d1, Calm2, Smim14, Stac3, Gckr, Prodh2, Spp2, Ostf1, Cops9, Tmbim6, C4bpb, Map2k5, Cdo1,
Serpina11, Atp5mf, Ldhal1, Pmvk, SULT1C1, Npc2, Lypla1, Rdh7, Sult1a1, Acly, Mbl1, Ldha, Hacl1, Cyp4f6, Lamp2, Taldo1, Etfb, Serpina3c, G6pc1
